LJP008 A375 24H-ABT-737-10
Homo sapiens, Enrichr library LINCS L1000 Chem Pert

Set type: genes differentially expressed after treatment with a drug or compound
Resource: https://clue.io/

Up-regulated or higher (63):
- GSTP1 (glutathione S-transferase pi 1)
- CBS (cystathionine beta-synthase)
- PPIB (peptidylprolyl isomerase B)
- HSPA5 (heat shock protein family A (Hsp70) member 5)
- SCNN1A (sodium channel epithelial 1 subunit alpha)
- YBX3 (Y-box binding protein 3)
- SLC2A10 (solute carrier family 2 member 10)
- TNS1 (tensin 1)
- ELANE (elastase, neutrophil expressed)
- PTPRO (protein tyrosine phosphatase receptor type O)
- WT1 (WT1 transcription factor)
- DHRS2 (dehydrogenase/reductase 2)
- TRAM1 (translocation associated membrane protein 1)
- P4HB (prolyl 4-hydroxylase subunit beta)
- ME2 (malic enzyme 2)
- VEGFA (vascular endothelial growth factor A)
- RPL38 (ribosomal protein L38)
- PPP1R3C (protein phosphatase 1 regulatory subunit 3C)
- HYOU1 (hypoxia up-regulated 1)
- CRABP2 (cellular retinoic acid binding protein 2)
- SCGB1A1 (secretoglobin family 1A member 1)
- CANX (calnexin)
- DNAJB9 (DnaJ heat shock protein family (Hsp40) member B9)
- SLC43A3 (solute carrier family 43 member 3)
- FOLR1 (folate receptor alpha)
- XBP1 (X-box binding protein 1)
- ATP2A2 (ATPase sarcoplasmic/endoplasmic reticulum Ca2+ transporting 2)
- CES1 (carboxylesterase 1)
- EDEM1 (ER degradation enhancing alpha-mannosidase like protein 1)
- INSR (insulin receptor)
- HERPUD1 (homocysteine inducible ER protein with ubiquitin like domain 1)
- ALOX5 (arachidonate 5-lipoxygenase)
- CYB561 (cytochrome b561)
- JAG1 (jagged canonical Notch ligand 1)
- PAN2 (poly(A) specific ribonuclease subunit PAN2)
- CLIC5 (CLIC family member 5)
- HSP90B1 (heat shock protein 90 beta family member 1)
- DEFB1 (defensin beta 1)
- BEX1 (brain expressed X-linked 1)
- NUCB2 (nucleobindin 2)
- BASP1 (brain abundant membrane attached signal protein 1)
- KRT4 (keratin 4)
- PDIA6 (protein disulfide isomerase family A member 6)
- STK26 (serine/threonine kinase 26)
- SEC24D (SEC24 homolog D, COPII component)
- PYCR1 (pyrroline-5-carboxylate reductase 1)
- ASAH1 (N-acylsphingosine amidohydrolase 1)
- APOC1 (apolipoprotein C1)
- DHCR24 (24-dehydrocholesterol reductase)
- LBH (LBH regulator of Wnt signaling pathway)
- SORBS3 (sorbin and SH3 domain containing 3)
- TARP (TCR gamma alternate reading frame protein)
- EIF2AK3 (eukaryotic translation initiation factor 2 alpha kinase 3)
- HSPA13 (heat shock protein family A (Hsp70) member 13)
- GFPT1 (glutamine--fructose-6-phosphate transaminase 1)
- MANF (mesencephalic astrocyte derived neurotrophic factor)
- TXNL4B (thioredoxin like 4B)
- GLRX (glutaredoxin)
- DDIT3 (DNA damage inducible transcript 3)
- IGFBP3 (insulin like growth factor binding protein 3)
- TTC3 (tetratricopeptide repeat domain 3)
- IGHD (immunoglobulin heavy constant delta)
- UFM1 (ubiquitin fold modifier 1)

Down-regulated or lower (45):
- PLK2 (polo like kinase 2)
- PLIN2 (perilipin 2)
- WDR7 (WD repeat domain 7)
- PRKACB (protein kinase cAMP-activated catalytic subunit beta)
- SCG2 (secretogranin II)
- SNX10 (sorting nexin 10)
- STMN2 (stathmin 2)
- FABP4 (fatty acid binding protein 4)
- PRKAR2B (protein kinase cAMP-dependent type II regulatory subunit beta)
- EFEMP1 (EGF-like fibulin extracellular matrix protein 1)
- GIMAP6 (GTPase, IMAP family member 6)
- MCAM (melanoma cell adhesion molecule)
- LSM5 (LSM5 homolog, U6 small nuclear RNA and mRNA degradation associated)
- TFAP2B (transcription factor AP-2 beta)
- SPINT2 (serine peptidase inhibitor, Kunitz type 2)
- S100A10 (S100 calcium binding protein A10)
- SFRP1 (secreted frizzled related protein 1)
- PTGER4 (prostaglandin E receptor 4)
- GRWD1 (glutamate rich WD repeat containing 1)
- CLCA1 (chloride channel accessory 1)
- AKAP7 (A-kinase anchoring protein 7)
- MT1F (metallothionein 1F)
- MT1X (metallothionein 1X)
- SLC5A6 (solute carrier family 5 member 6)
- GBP2 (guanylate binding protein 2)
- BACE2 (beta-secretase 2)
- SOX9 (SRY-box transcription factor 9)
- ITGA6 (integrin subunit alpha 6)
- ALDH1A1 (aldehyde dehydrogenase 1 family member A1)
- RGS2 (regulator of G protein signaling 2)
- SERPINB9 (serpin family B member 9)
- OXA1L (OXA1L mitochondrial inner membrane insertase)
- GMDS (GDP-mannose 4,6-dehydratase)
- LPAR6 (lysophosphatidic acid receptor 6)
- NEFL (neurofilament light chain)
- CLEC2B (C-type lectin domain family 2 member B)
- PCK1 (phosphoenolpyruvate carboxykinase 1)
- NRCAM (neuronal cell adhesion molecule)
- FST (follistatin)
- PRORP (protein only RNase P catalytic subunit)
- HOXC6 (homeobox C6)
- IL17RB (interleukin 17 receptor B)
- SPON2 (spondin 2)
- ABCA8 (ATP binding cassette subfamily A member 8)
- LEPR (leptin receptor)
